Organism: Homo sapiens
Source: DSigDB
Evidence: expression signature from Connectivity Map microarrays

Down in PC3 cells (5):
- MET (MET proto-oncogene, receptor tyrosine kinase)
- PTX3 (pentraxin 3)
- SPAG9 (sperm associated antigen 9)
- F2RL1 (F2R like trypsin receptor 1)
- PXN (paxillin)

Up in PC3 cells (16):
- ADARB1 (adenosine deaminase RNA specific B1)
- AKAP12 (A-kinase anchoring protein 12)
- CD24 (CD24 molecule)
- CD55 (CD55 molecule (Cromer blood group))
- CEMIP (cell migration inducing hyaluronidase 1)
- CTH (cystathionine gamma-lyase)
- EPAS1 (endothelial PAS domain protein 1)
- FGFBP1 (fibroblast growth factor binding protein 1)
- GPRC5A (G protein-coupled receptor class C group 5 member A)
- IL33R (interleukin 33 receptor)
- MAP7 (microtubule associated protein 7)
- OAS1 (2'-5'-oligoadenylate synthetase 1)
- PTGES (prostaglandin E synthase)
- S100P (S100 calcium binding protein P)
- SMOX (spermine oxidase)
- TGFB2 (transforming growth factor beta 2)

Compound: 11-deoxy-16,16-dimethylprostaglandin E2
